Set: Choline Chloride-2550 mg/kg in Water-Rat-Liver-5d
Species: Rattus norvegicus
Database: Enrichr library DrugMatrix
Set type: genes differentially expressed in rat or human cells and tissues after a compound
Resource: https://ntp.niehs.nih.gov/drugmatrix/

Up-regulated or higher (303):
Pemt Timm8a1 Fgb Nqo1 Serpina10 Cldn3 Sc5d Apoe Stat3 RGD1561181 Spcs3 Dsp Cast Tmem50a Uox Hsd17b6 Tcp1 Tmem176a UGT1A6 Psme1 Ube2g2 Ugt2b15 Dennd5a Cpb2 Lcat
Vegfa Lmbrd1 Apcs Ipo7 Fads1 Hmgcs1 Maob Uqcrc2 Cyb5a Acox1 Kdelr2 Mat2b Tmed9 Ephx2 Cyp2c6 Acaa2 Txnip Adh1c Ctsl Insig2 Ppp1cc Nlgn2 Lamp2 Ap2m1 A2m
Alad Sec22b Scarb1 Fmo1 Serpina3m Itpa Polg2 Tmed10 Nedd4 Scp2 Ece1 Ndfip1 Myh9 Irak1 Hnrnpk Apoa5 Tm9sf2 Sdc2 Cdh1 Rab29 Prodh1 Rab17 Rbp1 Ggh Map3k12
Sec23b C4bpb Prkd3 Rps6 Psmc1 Hp Fmo3 Rpl21 Ctss Lyve1 Unc50 Sod1 Stradb Zfp354a Sdcbp Rpsa Ccdc47 Rpl32 Dab2ip Ephx1 Tns1 LOC120101643 Klkb1 Retreg1 Cth
Rab11a Tspan12 Abcb11 G3bp2 Dpp4 Akr1d1 Otc Sptbn1 Ivns1abp RGD1564906 Cyp3a18 Ctsc Rps3a Dmgdh Cisd1 Acsl4 Abcb6 Gnpnat1 Slc38a2 Dstn Ankrd13c Srsf11 Afg3l2 Rnf128 Marchf6
Cyp3a9 Depp1 CES5 Acaa1b Fabp7 Ammecr1l Cyp2c22 Prps1 Slc2a2 Eci3 Cdc50a Sephs2 Kynu Pbld1 Pkp2 Minpp1 Dnaja2 Tmed7 Pnp Nudt4 Timcc Ccl6 Psma5 Ppp1cb Rraga
Dpyd Cyp51 Usp33 Hadhb Cycs Ciapin1 Fth1 Ces1c Lrpprc Ube2b Rps17 Tat Cdo1 Rack1 SULT1C1 Cyp3a23-3a1 Grpel1 Hmga2 C4bpa Wapl Mat1a Eif4a1 Hsd3b7 Cxcl1 Nrbp2
Gclm Calm2 Hadh C1h11orf58 Eif3h Net1 Kansl1l Pgrmc1 Cyp1a2 Ilk Igfbp2 Cmpk1 Spp2 Lrrc42 Snrnp25 Atp5pb Sult1b1 C1qa Serpina3n Pigu Alcam Psma6 Pcca Slc40a1 Polr2g
Acadm Cd302 Selenop Kansl2 Cnot10 Nob1 Pnpt1 Gjb1 Ubqln1 Ddx27 Rpl12 Osbpl9 Npm1 Gda Nherf1 Tram1 Atp6ap2 Sar1b Nsun2 C10h5orf15 Orm1 Akr1c14 Pgam1 Bcap31 Trpm7
Eif2s1 Lrp11 Sec11a Gk Cpt1a Rpl10 Mgst1 Bet1 Retsat Hprt1 Ppcs Fmo5 Cept1 Srsf5 Pxmp4 Mdh2 Gstm1 Gsta3 F10 Cd36 Stt3b Canx Apoa2 Wbp1l Psme4 Gdi2
Mtss1 Cdkn1a Ube3c Prodh2 Dnase1l3 Ubr7 Snrpel1 Emc3 Cfi Slc10a1 Serping1 Tmt1a RGD1565889 Mtarc2 Rnf139 C1qbp RT1-Da Slco1a1 Cops9 Cp Ldha Egfr Slc16a1 Rbm39 Avpr1a
Fabp1 Pttg1ip Decr1 Timm23 Prdx1 Cbfb Cd14 Srd5a1 Klf9 Spag9 Tgoln2 F5 Nme1 Ugdh Rps19 Myo1b Enc1 Glyatl2 Eif5 Rheb Ehhadh Tmed2 Sod2 Mapk6 Ppm1a
Cyp2e1 Pnpla2

Down-regulated or lower (297):
Msrb1, Apoa1, Lage3, Wdr83os, Slc22a18, Eef2, Akap4, Tmem205, P4hb, Ibsp, Mrps33, Ncln, Ccs, Tyrobp, Psmc2, Pccb, Popdc2, Cxcl12, Sdf2l1, Pfdn5, Esd, Uqcc2, Vps51, Cideb, Secisbp2l,
Lias, Pabir1, Fasn, Rrp7a, Bckdhb, Haao, Pah, Gsta2, Tpt1, Grhpr, Rarres2, Clta, Clpx, Lyplal1, Churc1, Csrp1, Stmn1, Arap1, Sars1, Taldo1, Nipsnap3a, Psenen, Atp5f1a, Bri3, Mgat3,
Mgmt, Csad, Ctsf, Kcna2, Tspan31, Dram2, Trappc5, Mtch2, Serpina3c, Mrps16, Hal, Khk, Ppp1r3c, Acly, C9, Mif, Mrpl41, Dnpep, Pacc1, Ssna1, Mrps23, Mtarc1, Ypel3, Slc34a2, C3,
G0s2, Mrps5, Snw1, Acadl, Psmb4, Tubb4b, Park7, Vps25, Timm17b, Slc46a1, Etfb, Ppdpf, Cd74, Pigr, Rnase4, Agt, Sparc, Fos, Tbca, Ankrd46, Tsc22d1, Glod5, Gtf2b, Rida, Hspa8,
Hcfc1r1, Bsg, Mag, Sdhb, Ndufb11, Ndufa5, Slc25a33, Pdia5, Mrps7, Comt, Fbxo9, Akr1a1, Cope, Mrps28, Hacl1, Ang, Gnmt, Ddc, Mrps35, Vkorc1, Rps15, Atp5mf, Tagln2, Pecr, Rps11,
Aadat, S100a16, HSD3B, Cbs, Slpi, Pklr, Acy1, Ftcd, Vtn, Abhd2, Gamt, Ugp2, Gabarap, Rpl6, Gckr, Sult1a1, Pex13, Arhgef19, Rpl39, Itih3, Tmem135, Mrps9, Hrg, Wbp2, Slc25a10,
Furin, Pgk1, Gadd45gip1, Ltbp4, Arpin, Fam162a, Ndufb8, Cela1, Memo1, Acat1, Tst, Raly, Guk1, Mrps14, Nsdhl, Isca2, Babam2, Msmo1, Gbe1, Baat, Selenbp1, Mpc1, Alb, Gmppa, Tacr1,
Micos10, Atp5mc1, Ca3, Rcbtb2, Gucy1b2, Bkgd, Pck1, Iars1, Atp5f1c, Exosc5, Acss2, Oaf, Mrps24, Acp2, Mrpl16, C1qc, Ndufb7, Psmd13, Mpp1, Alas2, Bud31, Hspe1, Creld2, Rab5if, Fbp1,
Dgat2, Glul, Slc25a25, Lman1, Ndufb10, Mcee, Clu, Atp5mc2, Rbis, Dcxr, Acads, Adipor2, Hao2, Eln, Sec11c, Mrfap1, Ppa1, Mrps18b, Sult1e1, Stac3, Hsd17b2, Gars1, Uqcrh, Nr1h3, Uxt,
Pyroxd2, Prkag1, Pmvk, Acadvl, Perp, Rbbp7, Swi5, Ldhal1, Wfdc2, Laptm4b, Mvk, Abcc6, G6pc1, Ptpa, Mbl1, Adora3, Psmd4, Prelid1, Sf3b2, Ndufs7, Gls2, Pts, Aldh3a2, Stard10, Dpys,
Mrpl30, Nubp1, Btf3, Sert1, Pon1, St3gal6, Gc, LOC366772, Pxmp2, Cyp2c11, Atp5f1d, Atp5mc3, Fetub, Crot, Arg1, Selenof, Serpina11, Creg1, Nrep, Hnrnpm, Macrod1, Fkbp11, Pdia3, Gcgr, Gck,
Smad5, Amfr, Nit1, Serf2, Map2k5, Mpnd, Mpst, Itih4, Cavin3, Atp6v0b, Nme2, Cyp2a2, Eef1b2, Prph, Syvn1, Tceal8, Plbd2, Hspa5, C18h18orf32, Manf, Stap2, Chst10
